Organism: Homo sapiens
Source: Enrichr library RummaGEO DrugPerturbations 2025
Set type: genes differentially expressed after treatment with a drug or compound
Resource: https://rummageo.com/

Up-regulated or higher (1255):
ABCA2, ABCA3, ABCC3, ABCG2, ABHD10, ABHD14B, ABHD4, ABI3BP, ACAD10, ACAD11, ACADVL, ACBD4, ACD, ACHE, ACO1, ACSL5, ACSS2, ACTA2, ACVRL1, ADA, ADA2, ADAM23, ADAMTS13, ADAMTS18, ADAMTS7,
ADAMTSL4, ADAP2, ADARB1, ADAT2, ADCY6, ADCYAP1R1, ADGRG1, ADGRL1, ADIPOR1, ADIRF, ADM2, ADRB2, ADSS1, ADSS2, AEBP1, AFAP1L1, AGTR1, AHCYL1, AIF1L, AIG1, AK4, AK5, AKR1B10, AKR1C1, AKR1C2,
ALDH1A3, ALDH1L1, ALDH3A2, ALDH3B1, ALDOC, ALS2CL, AMFR, AMN1, ANGEL1, ANGPT2, ANGPTL2, ANKDD1A, ANKH, ANKRA2, ANKRD1, ANKZF1, AOX1, AP1G2, APCDD1L, APLN, APLP2, APOBEC3A_B, APP, ARAP3, AREG,
ARFGAP3, ARHGAP23, ARHGAP24, ARHGAP27, ARHGAP4, ARHGDIG, ARL11, ARMCX3, ARMH4, ARRDC2, ARRDC4, ARSD, ARSG, ASMT, ASPH, ASS1, ATAD1, ATF3, ATG16L2, ATP2A3, ATP2B3, ATP6V1B1, B3GALT2, B3GNT9, BATF,
BBS2, BCAM, BCAR3, BCL11B, BCL6, BCL6B, BEND7, BEST1, BFSP1, BGN, BHLHE40, BHLHE41, BHMT2, BICDL2, BMP2, BMP6, BMX, BNC1, BNIP3, BNIP3L, BTBD10, BTG2, BTN3A1, C11orf96, C15orf62,
C1GALT1C1, C1orf115, C1orf198, C1orf21, C1orf226, C1QTNF5, C22orf23, C22orf39, C6orf141, CA4, CACNA1C, CACNG8, CADM4, CADPS, CALCOCO1, CALCOCO2, CALU, CAMK2B, CAMKK1, CAMKK2, CAMTA2, CAPRIN2, CARD11, CARD8, CARNS1,
CAV2, CBX7, CCDC122, CCDC127, CCDC146, CCDC50, CCDC68, CCDC69, CCL14, CCN2, CCNA1, CCNB1IP1, CCND1, CCND2, CCNG1, CCNI, CCPG1, CD177, CD274, CD44, CD47, CD55, CD59, CD68, CD82,
CD9, CDC37L1, CDC42EP2, CDC50A, CDH12, CDH6, CDH8, CDHR1, CDPF1, CDR2, CEACAM19, CEBPZOS, CEMIP, CERCAM, CERK, CERS1, CERS4, CFAP263, CFAP73, CFLAR, CGREF1, CHMP1B, CHORDC1, CHPF2, CHRD,
CHRNB1, CHRNE, CHST1, CHST2, CHST6, CLDN14, CLEC2D, CLIP4, CLMN, CLN8, CLVS2, CLYBL, CMBL, CMPK1, CNIH1, CNTN3, CNTN4, CNTNAP3, COG5, COG6, COL18A1, COL21A1, COL7A1, COL8A2, COPG2,
COQ8A, CORIN, CORO6, COX18, COXFA4L2, CPA4, CPM, CPNE7, CPT1A, CPXM2, CPZ, CRACDL, CRADD, CRAT, CRELD1, CRISPLD2, CRTAP, CRTC1, CRY1, CRY2, CRYL1, CSGALNACT2, CSNK1E, CST1, CTBS,
CTC1, CTSB, CTSF, CTSO, CUL4B, CXCL8, CXCR4, CXorf38, CYBRD1, CYP1B1, CYP26B1, CYP27A1, CYP2R1, CYRIA, CYTL1, DAAM2, DACH1, DBNDD1, DCAKD, DDAH1, DDIT4, DDR1, DEAF1, DEGS1, DENND2D,
DESI2, DGKA, DGLUCY, DHDH, DHRS3, DIPK2B, DKK3, DMKN, DMPK, DNAI3, DNAJA4, DNAJB13, DNAJB4, DNAJB5, DNAJB9, DNAJC21, DNASE1L1, DNASE2B, DNHD1, DOCK6, DOK7, DPH6, DRAM1, DRAM2, DUSP12,
DUSP4, DUSP5, DUSP6, DYM, DYNLT3, EBF4, ECH1, ECI2, EDIL3, EDNRB, EEF1A1, EEF2, EEIG1, EFCAB13, EFEMP1, EFL1, EFNB1, EFS, EGR1, EIF2AK1, EIF2S3, EIF3E, EIF4A2, EIF4B, EIF4E3,
EIF5A2, ELL2, ELMO1, ELP2, EMC2, EMCN, EMILIN3, EML2, EN2, ENGASE, ENO2, EPGN, EPHA2, EPHB6, EPHX1, ERFL, ERGIC1, ERLEC1, ERMP1, ERO1B, ERP44, ERRFI1, ESM1, ESPN, EVA1C,
EXD3, EZH1, F11R, F2RL2, FAM110A, FAM114A1, FAM117B, FAM131A, FAM163B, FAM167A, FAM20C, FAM219A, FAM219B, FAM227B, FAM228B, FAM234A, FAM24B, FAM43B, FAM8A1, FBLN5, FBLN7, FBP1, FBXL2, FBXL5, FBXO22,
FBXO36, FBXO39, FCHSD1, FERMT3, FEZ2, FGF1, FGF12, FGFR1OP2, FGFR3, FHIP2B, FITM2, FKBP10, FKBP1A, FKBP9, FLYWCH1, FMNL1, FMOD, FN3K, FNTA, FOXA1, FRY, FTL, FUCA1, FUT1, FYN,
G0S2, GAA, GABARAPL1, GABBR2, GADD45A, GAL3ST4, GALK2, GALNT11, GALNT18, GALNT3, GALNT5, GALNT6, GAPT, GARNL3, GBA2, GBE1, GBGT1, GBP2, GCLC, GDF15, GEMIN8, GET1-SH3BGR, GFPT1, GGT1, GGT5,
GID4, GIGYF1, GIPC2, GJD3, GLB1L2, GLIS2, GLS2, GLT8D1, GLUL, GNB5, GOLGA2, GOLGA6B, GOLGA8A, GOLGA8N, GOLGA8S, GOLT1B, GOSR2, GPBP1L1, GPC1, GPR137B, GPR162, GPR176, GPRC5A, GPX3, GRAMD1C,
GRID1, GSDMB, GSDME, GSR, GSTM2, GSTM3, GTF2E1, GUCA1ANB-GUCA1A, GUCA1B, HAPLN2, HBEGF, HCLS1, HCN2, HEATR4, HECA, HERC4, HERPUD1, HES2, HEXA, HEYL, HHIP, HHIPL1, HIC1, HIF3A, HINT3,
HLA-E, HMG20A, HMGA1, HOMEZ, HSD11B1, HSD17B8, HSD3B1, HSD3B2, HSF4, HSP90B1, HTR1D, HTRA3, IARS2, ICA1, ICAM5, IDUA, IFITM10, IFNAR2, IFNGR1, IFT140, IFT27, IGDCC4, IGF2, IGF2BP2, IGFBP3,
IGFBP4, IGFBP5, IGFBP7, IL13RA1, IL15RA, IL17D, IL1B, IL27RA, IL33, IL33R, IL7R, IMMP2L, INHBB, INPP5D, INSC, INTS10, INTS13, IRX4, ISYNA1, ITFG1, ITGA5, ITGA7, ITGB3, ITGB4, ITPKB,
JAG1, JMJD7, KCMF1, KCNAB2, KCNC4, KCNE4, KCNG1, KCNG2, KCNK6, KCNT1, KCTD11, KDELR2, KDELR3, KDSR, KHDC4, KHNYN, KIAA0040, KIAA1191, KIAA1614, KIF1C, KIFC2, KIRREL3, KIT, KIZ, KLF11,
KLF9, KLHDC1, KLHL17, KLHL36, KLHL6, KLHL7, KLRD1, KMT5B, KRABD5, KRCC1, KRT13, KRT7, KRT8, KRT86, KRTAP1-5, KYAT1, L3HYPDH, LACC1, LAMB3, LARP1B, LARS1, LCK, LCP2, LDAF1, LENG8,
LEPROT, LETMD1, LGI4, LHPP, LIMD1, LLGL1, LMF1, LMNB2, LMOD1, LMTK1, LOC102724428, LOX, LOXL2, LOXL4, LPCAT1, LPCAT4, LRP10, LRRC3, LRRC57, LRRC73, LRRC75B, LRSAM1, LTBP3, LTBP4, LURAP1L,
LXN, LYNX1, MACIR, MACROD1, MAFB, MAFF, MAFG, MAFK, MAMDC2, MAN2A2, MAN2C1, MANBA, MAOA, MAP1LC3A, MAP2K1, MAP3K6, MAP4K5, MAPK8IP3, MAPT, MARK4, MAST2, MATN2, MEDAG, MEGF6, MELTF,
METTL9, MFGE8, MGAT4A, MGLL, MGP, MGST1, MIB2, MIF4GD, MINAR1, MINK1, MKNK2, MLIP, MMP1, MMP11, MMP14, MMP23B, MMRN1, MMRN2, MNMIP1, MOAP1, MOB3C, MOCOS, MOCS1, MOK, MORN4,
MPP3, MPPE1, MPV17, MPZL2, MRI1, MROH1, MRS2, MSMO1, MSMP, MTARC2, MTHFD1L, MTSS1, MTSS2, MTURN, MXD4, MXI1, MYADML2, MYC, MYCL, MYCN, MYCT1, MYEF2, MYO15B, MYO1D, MYRF,
MYRIP, MYZAP, MZF1, NAAA, NANOS3, NAP1L1, NAPG, NATD1, NBEAL2, NBPF8, NBR1, NDEL1, NDNF, NDRG1, NECAB3, NECTIN4, NEK9, NGLY1, NHSL3, NIPAL3, NLRX1, NMD3, NMNAT1, NMT2, NMUR1,
NOAZFP, NOG, NOMO2, NOTCH2NLB, NOTCH3, NOTCH4, NPC1, NPEPL1, NPR1, NPRL2, NPRL3, NPTX1, NQO1, NR1D1, NRBP2, NSMF, NSUN7, NT5M, NTN4, NTPCR, NUB1, NUCB1, NUCB2, NXNL2, OCEL1,
OCLN, OLFML2B, OPLAH, OPRL1, OR3A3, ORAI3, OSBP2, OSBPL7, OSGIN1, OVGP1, OXTR, P2RX5, P3H2, P3H4, P4HA1, P4HA2, P4HA3, P4HTM, PABPC1, PABPC4, PACC1, PACS2, PADI2, PALLD, PALMD,
PAMR1, PANX2, PAPLN, PAPSS2, PAQR5, PAQR7, PAQR8, PARVB, PATJ, PAWR, PAX9, PBXIP1, PCBP3, PCCA, PCDH10, PCDHB13, PCDHGA5, PCED1A, PCID2, PCMTD1, PCOLCE2, PCSK4, PCYOX1L, PDCD4, PDE2A,
PDGFA, PDGFB, PDIA3, PDIA4, PDK4, PDLIM3, PDPK1, PDXDC1, PEAR1, PEBP4, PELI3, PER1, PERP, PEX5, PFKFB3, PFKP, PGF, PGGHG, PGM1, PGM3, PGPEP1, PHEX, PHF1, PHF10, PHGDH,
PHYKPL, PIGL, PIGZ, PIK3IP1, PIM2, PINK1, PIR, PITPNA, PITPNM3, PITRM1, PIWIL4, PKIA, PLA2G4C, PLAT, PLCB2, PLCG2, PLD3, PLEKHN1, PLK2, PLK3, PLPP5, PLPPR2, PLS3, PNMA2, PODXL,
POFUT2, POLG2, POLGARF, POMGNT1, PORCN, POSTN, POU6F1, PPFIA4, PPM1F, PPM1J, PPP1R13L, PPP1R2, PPP1R3B, PPP1R3G, PPP2R2C, PPP2R5A, PPP3CA, PPT2, PRCD, PRKCH, PRNP, PROCR, PROX2, PRRT2, PRSS23,
PRXL2A, PSG4, PSG5, PSG8, PSORS1C1, PSTPIP2, PTCHD4, PTDSS1, PTGER3, PTGES, PTGFRN, PTGIR, PTGR1, PTP4A3, PTPN7, PTPRN2, PTPRU, PXMP4, PYCR1, PYGB, PYGL, QTGAL, R3HDM2, RAB11FIP3, RAB11FIP5,
RAB3IP, RAB40B, RAB5B, RAB6A, RABGAP1L, RABL2A, RAD21L1, RALGDS, RAP1GAP2, RAPGEF3, RARB, RARG, RARRES1, RASA4, RASD1, RASGEF1C, RASGRP2, RASSF2, RBM20, RBMS3, RBP4, RCN1, RDH10, REPS2, RERG,
RFX5, RFX8, RGL2, RGL3, RGMB, RGS11, RGS5, RHBDF1, RHBDF2, RHCE, RHOQ, RILPL1, RINL, RIPOR3, RNF115, RNF123, RNF128, RNF19B, RNF44, RRAD, RRAGB, RRAGD, RRAS, RRM2B, RSPO3,
RSRP1, RUNX3, RUSC2, RWDD2A, RYR1, S1PR1, S1PR2, SACK1G, SAMD11, SAXO4, SAYSD1, SBF1, SCARF1, SCG5, SCIN, SCN1B, SCUBE1, SDCBP2, SDHAF4, SEC14L2, SEC22B, SEL1L3, SEMA3F, SEMA6A, SEPTIN6,
SERHL2, SERINC3, SERPINA3, SERPINB1, SERPINB9, SERPIND1, SERPINE1, SERPING1, SERTAD2, SESN1, SETD3, SEZ6, SEZ6L2, SFTPA2, SGCA, SGSM2, SH3BGRL, SH3BGRL2, SH3BP5, SH3RF1, SHC1, SHISA2, SIAE, SIDT2, SINHCAF,
SLC10A1, SLC10A3, SLC12A4, SLC12A8, SLC13A3, SLC13A4, SLC14A1, SLC15A4, SLC16A12, SLC16A4, SLC16A5, SLC16A6, SLC17A5, SLC17A9, SLC1A1, SLC22A17, SLC22A31, SLC25A23, SLC29A2, SLC2A3, SLC31A1, SLC35E1, SLC35F2, SLC38A1, SLC39A11,
SLC39A4, SLC44A5, SLC45A1, SLC46A1, SLC46A3, SLC47A1, SLC48A1, SLC5A10, SLC66A3, SLC6A13, SLC6A15, SLC6A6, SLC6A8, SLC6A9, SLC7A11, SLC8A2, SLC9B2, SLC9D1, SLCO2A1, SLCO2B1, SLPI, SMAD2, SMAD3, SMAP1, SMARCA1,
SMIM11, SMIM14, SMIM19, SMOC1, SMURF2, SNAP23, SNAP91, SNCA, SNN, SNPH, SNRK, SNX6, SORBS2, SORT1, SOX2, SPAG4, SPARC, SPATA18, SPATS2, SPEG, SPICE1, SPINT1, SPOCK1, SPRY4, SPSB3,
SPTBN2, SQLE, SRC, SRP54, SRPX, SRPX2, SRSF5, SRXN1, SSH3, SSPN, ST3GAL4, ST3GAL6, ST6GALNAC2, STAB1, STAMBP, STAP2, STAT5A, STC2, STK17A, STK24, STN1, STPG1, STX12, STX3, STX6,
STXBP1, SUCLG2, SULF1, SULF2, SULT1C4, SUN1, SUSD2, SYNGR2, SYT15, SYT15B, TAF1D, TAF4B, TALDO1, TAPBP, TAS2R31, TBC1D1, TBC1D15, TBC1D2, TBC1D25, TBC1D26, TBKBP1, TBX19, TBXAS1, TCEA3, TCFL5,
TDRP, TEF, TFEC, TFPI, TFPI2, TGFB1, TGM2, THAP2, THBD, THBS2, THBS4, TIE1, TIMP1, TINAGL1, TIPARP, TIPE3, TK2, TKT, TLCD1, TLCD5, TLE2, TLL1, TLR5, TM4SF1, TM4SF19,
TM6SF1, TM9SF4, TMED4, TMEM106A, TMEM120B, TMEM132B, TMEM163, TMEM167B, TMEM168, TMEM171, TMEM178A, TMEM179, TMEM184B, TMEM214, TMEM231, TMEM254, TMEM42, TMEM50B, TMEM63A, TMEM68, TMEM8B, TMEM91, TMEM92, TMLHE, TMTC4,
TNFRSF10B, TNFRSF10D, TNFRSF11B, TNFRSF21, TNFRSF6B, TNFSF11, TNFSF15, TNFSF18, TNFSF4, TNXB, TOB1, TOB2, TOMM20, TP53I11, TPCN1, TRAPPC6A, TRAPPC6B, TRAPPC9, TRIB1, TRIP10, TRIQK, TRNP1, TRPC1, TRPC4, TRPC6,
TRPM4, TSC2, TSC22D1, TSC22D3, TSGA10, TSLP, TSNARE1, TSPAN11, TSPAN2, TSPAN31, TSPAN32, TSPYL2, TTC17, TTC7B, TTLL1, TTLL3, TUB, TVP23B, TXNDC5, TXNIP, TXNRD1, TXNRD3, TYSND1, UBE2D4, UBE2H,
UBE2R2, UBL4A, UGCG, ULK2, UNKL, UPB1, UQCC6, USP20, USP25, USPL1, UVRAG, VGF, VMP1, VPS36, VTI1B, VWF, WIPI1, WNK4, WNT2B, WSCD1, XIRP2, XPNPEP3, YBX3, YIPF4, YIPF6,
YPEL5, ZBTB18, ZBTB47, ZC3H6, ZC3H8, ZCCHC7, ZDHHC9, ZER1, ZFP36L1, ZFP82, ZFYVE28, ZMAT3, ZMYM2, ZNF160, ZNF181, ZNF185, ZNF251, ZNF337, ZNF354A, ZNF382, ZNF493, ZNF555, ZNF665, ZNF692, ZNF740,
ZNF83, ZNF862, ZSCAN18, ZSWIM4, ZUP1

Down-regulated or lower (745):
A2M, ABCB9, ACIN1, ACTL8, ADAMTS14, ADD1, ADGRE5, ADIPOR2, ADM5, AGGF1, AGRN, AKT2, AMIGO2, ANLN, ANP32E, ANPEP, APOBEC3B, ARF3, ARHGAP11A, ARHGAP18, ARHGEF40, ARL4C, ARL6IP1, ARL6IP6, ARMCX1,
ARMH3, ARNT2, ASF1A, ASF1B, ASRGL1, ATG2A, AUNIP, AURKA, B3GLCT, BARD1, BATF2, BCR, BIRC5, BLM, BMAL1, BRCA1, BRD8, BRI3BP, BST2, BUB1, BUB1B, C19orf47, C1R, C1S, C21orf58,
C3, C4orf46, CALHM5, CARM1, CASP6, CASP7, CAV1, CBX1, CC2D1B, CCDC15, CCDC152, CCDC18, CCDC57, CCDC59, CCNA2, CCNB1, CCNB2, CCNE2, CCNF, CD248, CD40, CDC20, CDC25A, CDC25C, CDC45,
CDC6, CDC7, CDCA2, CDCA5, CDCA7, CDCA8, CDK1, CDK2, CDK5RAP2, CDKN1B, CDKN2C, CDV3, CEACAM1, CENPA, CENPF, CENPI, CENPL, CENPN, CENPO, CENPU, CEP41, CEP55, CEP78, CEP89, CFH,
CHAF1A, CHD3, CHEK1, CHERP, CHST11, CIP2A, CKAP2, CKAP2L, CLSPN, CMPK2, CMTR1, CNFN, CNIH3, CNN2, CNN3, CNOT9, COL1A1, COL5A3, COL6A1, COLEC11, COX20, CPSF7, CRISPLD1, CRYZ, CSE1L,
CSTF2, CSTF2T, CTCF, CXCL1, CXCL10, CXCL2, CYREN, CYTH1, DAB2IP, DAGLA, DBF4, DBF4B, DCBLD1, DCC, DCLRE1A, DCLRE1B, DCPH1, DDIAS, DDX18, DDX20, DDX39B, DDX60, DEK, DENND2B, DEPDC1,
DEPDC1B, DHFR, DHX15, DHX16, DHX37, DHX57, DHX58, DHX9, DIAPH3, DIRAS3, DLGAP5, DNA2, DNAAF5, DNAJC11, DNAJC9, DNMT1, DNMT3B, DNTTIP2, DPF1, DPF3, DPYSL2, DPYSL3, DSCC1, DTL, DTX3L,
DYNLL2, ECT2, EDN1, EHD3, EID1, EIF1AX, EIF4E, EIF4G2, EIF5, ELAC1, ELMO2, ELOA, ELP4, EMP2, ENPP1, EPHB2, EPSTI1, ERCC6L, ERI2, ESCO2, ESPL1, ESYT1, ETF1, ETV5, EVI2B,
EXO1, EXOC6, EXOSC10, EXTL2, EZH2, F2RL1, FAF2, FAM107A, FAM111B, FAM124B, FAM133B, FANCA, FANCD2, FANCE, FANCI, FBXO5, FCF1, FEN1, FERRY3, FIGNL1, FIRRM, FOXD1, FOXM1, FOXP4, FUS,
FUT8, FZD1, GBP1, GBP5, GBP6, GDAP1, GFM1, GIMAP6, GIMAP7, GIMAP8, GINS1, GINS3, GINS4, GLIPR1, GLMN, GLT8D2, GMNN, GNA14, GNAI3, GPM6A, GPRIN1, GPSM2, GRAP2, GSTCD, GTF2H1,
GTSE1, H1-0, H1-1, H1-4, H2AC7, H2AX, H2BC4, H3C7, H4C15, HASPIN, HAUS5, HAUS8, HDAC2, HELLS, HELZ2, HERC5, HERC6, HEXIM1, HFE, HID1, HIRA, HIVEP3, HJURP, HLA-DRB3, HLA-F,
HLX, HMGB3, HMMR, HNRNPA2B1, HNRNPA3, HNRNPD, HNRNPDL, HNRNPF, HNRNPH1, HNRNPH3, HNRNPK, HNRNPM, HNRNPR, HNRNPU, HNRNPUL1, HOXA2, HS3ST3A1, HSPA9, HSPH1, IDH1, IFI16, IFI27, IFI44, IFI44L, IFI6,
IFIH1, IFIT1, IFIT3, IFIT5, IFITM1, IKBKE, ILF3, INTS9, IP6K1, IPO4, IPO9, IQGAP3, IRF7, IRF9, ISG15, ITGBL1, JAKMIP2, JAM3, KANSL1, KCNMA1, KCNN1, KCTD10, KDM1A, KDM2B, KHDRBS1,
KHSRP, KIF11, KIF15, KIF18A, KIF18B, KIF20A, KIF23, KIF4A, KIFC1, KLF4, KLHL25, KNOP1, KNSTRN, KPNA2, KPNB1, L1CAM, LAP3, LGALS9, LIN9, LLGL1, LMBR1, LMNB1, LMNB2, LPAR1, LPCAT3,
LRIG1, LRIG3, LRRC17, LRRC32, LRRC49, LRRCC1, LSG1, M6PR, MACROH2A1, MACROH2A2, MAD2L1, MAGEF1, MAGOHB, MAP10, MAP3K9, MAP6D1, MAPRE1, MARCHF4, MARCKS, MASTL, MATR3, MB21D2, MBOAT1, MCM10, MCM3,
MCM4, MCM5, MCM6, MCM7, MCMBP, MEIS1, MEIS2, MELK, MGAT5B, MLH1, MNS1, MOXD1, MRPL3, MRPL35, MRRF, MSH2, MTHFD1, MTRF1L, MX1, MX2, MXRA5, MXRA8, MYBL1, MYBL2, MYD88,
MYO18A, NACC1, NASP, NCAPD2, NCAPD3, NCAPG, NCAPG2, NCAPH, NCKAP5L, NCOA5, NCS1, NDC1, NDC80, NDRG3, NECTIN1, NEDD9, NEK2, NES, NFIL3, NLRC5, NOL11, NOL6, NONO, NOP9, NPLOC4,
NREP, NRG1, NRK, NRM, NSUN2, NTM, NTSR1, NUDT10, NUDT15, NUDT16, NUF2, NUFIP1, NUP107, NUP35, NUP50, NUP62, NUSAP1, NXT2, OAS1, OAS2, OAS3, OASL, OLFML3, ORC6, OSR1,
OTUB2, OXCT1, PAFAH2, PAICS, PAQR4, PARP1, PARP9, PATZ1, PAXIP1, PBK, PCDH12, PCDH18, PCLAF, PCNT, PCNX3, PCOLCE, PDGFC, PDZRN3, PGAP4, PHAX, PHF14, PHF19, PIGC, PIK3R3, PIMREG,
PKIB, PLA2G7, PLAU, PLCL2, PLK1, PLK4, PLSCR1, PML, PMP22, PNO1, PNPT1, PNRC2, POFUT1, POLD3, POLE, POLE2, POLE3, POLR1A, POU2F2, PPP1R16B, PPP1R3C, PPP4R1, PPP4R3A, PPRC1, PRC1,
PRICKLE2, PRIM1, PRMT6, PRPF38B, PRPF4, PRR29, PRRX1, PSIP1, PSMD1, PSMD11, PSME3, PSRC1, PTBP1, PTN, PTPN9, PYDC1, R3HCC1L, RAB33B, RAB8A, RACGAP1, RAD18, RAD21, RAD23B, RAD51AP1, RAD54B,
RAD54L, RANBP10, RASGRP3, RBBP8, RBL1, RBM14-RBM4, RBM15B, RBM19, RBM22, RBMX, RBMXL1, RCAN1, RCC2, RFC2, RFC3, RFC5, RGS12, RIGI, RNF103-CHMP3, RNF182, RNF34, RNF4, RNF40, RPL7L1, RRBP1,
RRM1, RRM2, RRS1, RSAD2, SACK1D, SAMD9, SAMD9L, SAMHD1, SART3, SASS6, SCAMP5, SCARA3, SCD, SCFD2, SCGB1D1, SCLT1, SCO1, SCRN3, SDC3, SEC14L3, SELE, SEMA3A, SEMA3G, SEMA7A, SEPHS1,
SERBP1, SERPINC1, SF1, SF3A1, SFPQ, SFRP1, SFXN2, SGO1, SGO2, SH3KBP1, SHCBP1, SHMT1, SHPK, SHROOM2, SKA1, SKA2, SKA3, SKIDA1, SLC20A1, SLC25A12, SLC25A13, SLC25A15, SLC25A34, SLC25A44, SLC4A1AP,
SLC4A2, SLC4A3, SLC8A1, SLC9A8, SLF1, SLFN13, SLTM, SMARCA5, SMARCD1, SMC4, SMPD4, SOCS2, SOX11, SOX9, SP100, SP140L, SPAG5, SPATS2L, SPDL1, SPRY1, SPTBN5, SRBD1, SRSF1, SRSF10, SRSF6,
STAT1, STAT2, STEAP1, STIL, STIM2, STK38, SUPT16H, SUSD1, SUV39H1, SV2A, SYNCRIP, SYT12, SYTL2, TACC3, TAF9B, TANGO6, TARDBP, TARS1, TATDN2, TCEA1, TCF19, TCOF1, TCTN1, TEDC2, TENT5B,
TFDP1, TICRR, TIMELESS, TLE1, TLR3, TLR7, TMEFF2, TMEM100, TMEM140, TMEM154, TMEM200A, TMEM200C, TMEM237, TMEM273, TMPO, TMT1A, TNFRSF19, TNNC1, TOP2A, TP53, TPCN2, TPX2, TRA2B, TRAF1, TRDMT1,
TRIM14, TRIM26, TRIM55, TRIM59, TRIM6-TRIM34, TRIP13, TRMT6, TROAP, TRPA1, TSPYL5, TTI1, TTK, TTYH3, TUBA1A, TUBA1B, TUBA1C, TUBB, TXNL4B, TYMS, UBD, UBE2C, UBQLN2, UBR7, UBTF, UBXN2B,
UHRF1, USP1, USP18, USP32, USP40, UTP14A, VMA12, VRK1, WBP11, WDHD1, WDR17, WDR4, WDR62, WDR76, WEE1, WIZ, WLS, WNT7B, WWP2, XAF1, XPO6, XRCC5, YTHDF2, ZBED1, ZBTB2,
ZC3H12A, ZC3H18, ZDHHC3, ZDHHC6, ZFTA, ZNF107, ZNF189, ZNF268, ZNF334, ZNF365, ZNF367, ZNF425, ZNF492, ZNF587B, ZNF689, ZNF703, ZNF75A, ZW10, ZWILCH, ZWINT

Gene list: GSE233679 14 V 7 NICOTINAMIDE HUMAN
Study: GSE233679
